CRCGN015_HEPG2_48H:H10
Homo sapiens, Harmonizome dataset Carcinogenome Chemical Perturbation Carcinogenicity Signatures

maleic hydrazide 99.3 um perturbation at 48 h in HEPG2 (Carcinogenome)

Set type: small molecule perturbation
Association: gene-small molecule perturbation associations by differential expression of gene following small molecule perturbation
Measurement: gene expression by L1000 assay

Increased expression (3):
PRKCQ PLEKHJ1 TFDP1

Decreased expression (8):
- CCNB1 (cyclin B1)
- CCNH (cyclin H)
- MCM3 (minichromosome maintenance complex component 3)
- CNDP2 (carnosine dipeptidase 2)
- CTNNAL1 (catenin alpha like 1)
- MT1X (metallothionein 1X)
- BIRC2 (baculoviral IAP repeat containing 2)
- TEX10 (testis expressed 10)
